CPC017 HEPG2 6H-npc 15199-10.0
Homo sapiens, Enrichr library LINCS L1000 Chem Pert

Set type: genes differentially expressed after treatment with a drug or compound
Resource: https://clue.io/

Up-regulated or higher (48):
- AAGAB (alpha and gamma adaptin binding protein)
- ADCY2 (adenylate cyclase 2)
- ADH5 (alcohol dehydrogenase 5 (class III), chi polypeptide)
- ANP32A (acidic nuclear phosphoprotein 32 family member A)
- ARHGAP25 (Rho GTPase activating protein 25)
- ARID5B (AT-rich interaction domain 5B)
- ASPH (aspartate beta-hydroxylase)
- ASPN (asporin)
- ATP9A (ATPase phospholipid transporting 9A)
- AURKA (aurora kinase A)
- BABAM2 (BRISC and BRCA1 A complex member 2)
- BBS4 (Bardet-Biedl syndrome 4)
- BCL2 (BCL2 apoptosis regulator)
- BMP1 (bone morphogenetic protein 1)
- BMP7 (bone morphogenetic protein 7)
- BRD4 (bromodomain containing 4)
- BTNL2 (butyrophilin like 2)
- CA14 (carbonic anhydrase 14)
- CCHCR1 (coiled-coil alpha-helical rod protein 1)
- CHKA (choline kinase alpha)
- CTBP2 (C-terminal binding protein 2)
- DDX19A (DEAD-box helicase 19A)
- DPYD (dihydropyrimidine dehydrogenase)
- DYRK1B (dual specificity tyrosine phosphorylation regulated kinase 1B)
- EEF1G (eukaryotic translation elongation factor 1 gamma)
- FZD1 (frizzled class receptor 1)
- GBE1 (1,4-alpha-glucan branching enzyme 1)
- GP2 (glycoprotein 2)
- GRTP1 (growth hormone regulated TBC protein 1)
- HBS1L (HBS1 like translational GTPase)
- INPP4B (inositol polyphosphate-4-phosphatase type II B)
- LGI1 (leucine rich glioma inactivated 1)
- LSM14A (LSM14A mRNA processing body assembly factor)
- MAP7D1 (MAP7 domain containing 1)
- MFNG (MFNG O-fucosylpeptide 3-beta-N-acetylglucosaminyltransferase)
- NR0B1 (nuclear receptor subfamily 0 group B member 1)
- NR0B2 (nuclear receptor subfamily 0 group B member 2)
- NUS1P3 (NUS1 pseudogene 3)
- PDE4DIP (phosphodiesterase 4D interacting protein)
- PHC1 (polyhomeotic homolog 1)
- PTGES (prostaglandin E synthase)
- RECK (reversion inducing cysteine rich protein with kazal motifs)
- SLC5A6 (solute carrier family 5 member 6)
- TMEM267 (transmembrane protein 267)
- TRIB3 (tribbles pseudokinase 3)
- WDR83OS (WD repeat domain 83 opposite strand)
- ZSCAN12 (zinc finger and SCAN domain containing 12)
- ZYX (zyxin)

Down-regulated or lower (37):
- ACSF2 (acyl-CoA synthetase family member 2)
- AK2 (adenylate kinase 2)
- ATP5MJ (ATP synthase membrane subunit j)
- BEX4 (brain expressed X-linked 4)
- CACNA1I (calcium voltage-gated channel subunit alpha1 I)
- CALU (calumenin)
- CLN5 (CLN5 lysosomal BMP synthase)
- COMMD4 (COMM domain containing 4)
- DECR2 (2,4-dienoyl-CoA reductase 2)
- FAH (fumarylacetoacetate hydrolase)
- FGFR4 (fibroblast growth factor receptor 4)
- H2BC8 (H2B clustered histone 8)
- HTR5A (5-hydroxytryptamine receptor 5A)
- IL13RA1 (interleukin 13 receptor subunit alpha 1)
- ITCH (itchy E3 ubiquitin protein ligase)
- ITGA1 (integrin subunit alpha 1)
- ITGA10 (integrin subunit alpha 10)
- ITSN1 (intersectin 1)
- L1CAM (L1 cell adhesion molecule)
- MMP1 (matrix metallopeptidase 1)
- MSX1 (msh homeobox 1)
- NPEPL1 (aminopeptidase like 1)
- NUDT2 (nudix hydrolase 2)
- OGG1 (8-oxoguanine DNA glycosylase)
- PI3 (peptidase inhibitor 3)
- PIP4K2A (phosphatidylinositol-5-phosphate 4-kinase type 2 alpha)
- PLPP1 (phospholipid phosphatase 1)
- RAB11FIP2 (RAB11 family interacting protein 2)
- RASSF2 (Ras association domain family member 2)
- RPA1 (replication protein A1)
- RREB1 (ras responsive element binding protein 1)
- TAPBPL (TAP binding protein like)
- TFDP2 (transcription factor Dp-2)
- TMEM109 (transmembrane protein 109)
- TRAM2 (translocation associated membrane protein 2)
- TXNRD1 (thioredoxin reductase 1)
- VIPAS39 (VPS33B interacting protein, apical-basolateral polarity regulator, spe-39 homolog)
